Organism: Mus musculus
Source: Enrichr library TF Perturbations Followed by Expression
Set type: genes differentially expressed after knockdown, knockout, mutation or overexpression of the named gene
Resource: http://www.ncbi.nlm.nih.gov/geo/

Up-regulated or higher (233):
Gars1, Rpl7, Rftn1, Pdcd5, Myc, Myadm, Lhfpl6, Slc38a4, Tmem88, Dhcr7, Sap30l, Tuba1b, Actb, Man1c1, Tubb6, Rps23, Ifitm3, Fth1, Psat1, Wls, Mrps33, Msx1, Ppib, Eif4ebp1, Rbp1,
Amot, Myl7, Tagln, Gas1, Ptk7, Rbms1, Cyb5a, Mettl9, Dusp9, Klhl6, Nrp1, Fau, Rpl28, Psph, Smad6, Cyp51, Pdlim4, Ndufa1, Dpysl2, Cnn2, Pitx2, Bmp2, Mex3b, Lefty2, Greb1l,
Fdps, Cyp26a1, Capn2, Pmp22, Id1, Rpl17, Maged1, Msx2, Igf2, Lef1, Hacd1, Rplp1, Nars1, Lrrc58, Ifitm1, Tbrg1, Rpl19, Cdkn1a, Slc7a5, Lgals1, Mrfap1, Tceal8, Galnt1, Ccnd2, Peg3,
Rps11, Rpl13a, Basp1, Hax1, Lars1, Pwwp3b, Uba52, Phldb2, Rdx, Hmgcs1, Bambi, Hars1, Npc2, Col4a1, Arl3, Atp5mk, Rpl11, Slc25a4, Chac1, Rpl26, Rpl32, Igfbp3, Fn1, Eif1, Rps29,
Cdh2, Pbx3, Commd3, Poglut2, Vim, Cxcr4, Sparc, S100a11, Gpc3, Asb4, Etv2, Stard8, Emc2, Amer3, Cox4i1, Rps26, Nme1, Fstl1, Rps5, Prdm6, Hmga2, Macroh2a1, Tmsb10, Rps19, Rpsa,
Tpm4, Rps15, Rpl36a, Ugdh, Krt8, Apcdd1, Rrm2, Tax1bp3, Sqle, Pbk, Phlda2, Igfbp4, Fbn2, Glrx5, Serpinh1, Rplp0, Phc2, Vldlr, Magoh, Foxh1, Rpl7a, P4hb, Rpl3, Nudcd2, Smad1,
Mest, Bmp4, Sfxn1, H19, Rpl18a, Abracl, Myl12a, Phgdh, Cth, Rpl23a, Id3, Vegfc, Rplp2, Mthfd2, Dsp, Slc6a6, Crabp1, Snhg8, Prtg, Has2, Ccng1, Nme2, Cdkn1c, Cdh11, Kdr,
Acat2, Ppic, Mesp1, Sars1, Slc3a2, F2r, Snrnp25, Iars1, Tmsb4x, Ackr3, Eef1b2, Rps24, Rpl23, Hspe1, Ndufb11, Bmper, S100a10, Kdelr2, Gdi2, Ndufa13, Dlc1, Dll3, Cd81, Rps14, Hprt1,
Rpl8, Serf2, Dock11, Evx1, Laptm4b, Rpl34, Gstm5, Msn, Rpl13, Rpl14, Cited2, Lbr, Prkd1, Rcn2, Rps2, Mars1, Atf4, Rps6ka6, Asns, Ei24, Cycs, Id2, Mixl1, Srsf9, Cnih1,
Mogat2, Bag1, Phlda1, Aplnr, Rps27l, Fscn1, Insig1, Pgd

Down-regulated or lower (299):
Abcc4, Acsl4, Adgrl2, Ahcy, Ajuba, Akap12, Aldh9a1, Anp32b, Ap1m2, Apoe, Arid2, Arl4c, Arl6ip1, Armc10, Arpc3, Atf1, Atp5f1a, Atp5f1b, Atp5mc3, Atp5pf, Atp6v0c, Atp6v0d1, Atp6v1f, Bend3, Bex1,
Bex4, Bnip3, Bsg, Bst2, Calm1, Calm2, Cbr1, Cct6a, Cd24a, Cdca5, Cdca8, Cdh1, Cer1, Chchd10, Cks2, Cldn6, Cldn7, Cltc, Cnksr3, Cox5a, Crip1, Cripto, Cstb, Cstf2t, Ctbp2,
Ctcf, Ctnnb1, Ctsl, Ctsz, Dbf4, Dcaf13, Ddb1, Ddt, Ddx5, Degs1, Dek, Dhx15, Dmac1, Dnaja1, Dnmt3b, Dpy30, Dusp6, Ect2, Eif2s1, Eif3a, Eif3g, Eif4a1, Eif5, Eif5a, Ell2,
Emb, Emg1, Epcam, Eras, Erh, Ero1a, Esrp1, Ezr, Fabp3, Fam169a, Fat1, Fcf1, Fem1b, Fgf5, Fkbp3, Fnta, Foxa2, Frem2, Fst, Fus, G3bp2, Gapdh, Gja1, Gldc, Glo1,
Glud1, Gnai2, Gnpda1, Gpx4, Grb7, Grn, Gstt2, H2az2, Hadh, Hdac6, Hells, Hexa, Hexb, Hirip3, Hmgb1, Hmgn5, Hnrnpa2b1, Hnrnpa3, Hnrnpf, Hook1, Hsd17b11, Hsp90aa1, Hsp90ab1, Hsp90b1, Hspd1,
Ifi30, Igfbp2, Rif1, Iqgap1, Isyna1, Itga6, Itm2b, Jarid2, Jpt1, Jund, Kcnk1, Klf9, Kpna2, Krt18, L1td1, Lamp1, Ldhb, Lefty1, Lin28a, Lpar4, Lrp11, Luc7l3, Malat1, Map1lc3b, Mcl1,
Mcm2, Mcm7, Mdh2, Mki67, Mkrn1, Mreg, Mrpl23, Mrps34, Msh6, MT2A, Mtm1, Myb, Myl12b, Nae1, Naf1, Nanog, Ndfip1, Ndufv2, Nhp2, Nipsnap1, Nop58, Npm1, Nucleolin, Nudc, Nutf2,
Otx2, Pabpn1, Paics, Paip2, Pcna, Pdcd4, Pdk1, Pebp1, Penk, Pgam1, Pgk1, Phc1, Phf5a, Pigq, Pim2, Pkm, Plcg2, Pls3, Pnp, Polr2h, Polr2k, Pou3f1, Pou5f1, Pphln1, Ppp1ca,
Ppp2r1a, Prdx1, Prom1, Prps1, Prxl2a, Psenen, Psip1, Psma2, Psma7, Psmb4, Psmb7, Psmd8, Psme1, Psme2, Psme4, Ptges3, Ptma, Ptprf, Qdpr, Ranbp1, Rbbp7, Rbpms2, Rnf145, Snurf, Rpa1,
Rps15a, RPS4XP3, Rrs1, Rsl1d1, Sbk1, Sdc4, Tdh, Selenop, Set, Sfr1, Spp1, Sinhcaf, Skil, Skp1, Slc16a1, Slc25a3, Slc27a2, Slc2a1, Slc2a3, Slc39a8, Slc7a3, Smc4, Smco4, Snrpb, Snrpf,
Snx3, Snx5, Socs2, Sox17, Sox2, Spint2, Spry2, Srrm2, Srsf1, Srsf2, Srsf5, Srsf6, Stx3, Stx7, Syce2, Sycp3, Tcf7l1, Tcfl5, Tdg, Tex10, Tgif1, Tjp2, Tomm20, Tomm6, Tox3,
Tpd52, Tpi1, Trh, Trim28, Tuba1a, Tuba4a, Tubb2b, U2af1, Ubald2, Ube2c, Ube2t, Upp1, Usp28, Vapa, Vbp1, Vdac2, Vps29, Ythdf1, Ywhae, Zfp36l2, Zfp42, Zic2, Zic5, Zmynd8

Set: MSGN1 OE MOUSE GSE29848 CREEDSID GENE 1631
Study: GSE29848
